Gene set: ML-9
Species: Homo sapiens
Database: Enrichr library LINCS L1000 Chem Pert Consensus Sigs
Set type: genes differentially expressed after treatment with a drug or compound
Resource: https://maayanlab.cloud/sigcom-lincs/#/Download

Up-regulated or higher (248):
AMBP, CAPN2, WDR7, POSTN, CXCL8, SCGB1D2, LYZ, FOXA1, CXCL1, HTATIP2, IGFBP5, MLPH, ANXA4, LSS, SVIL, SERPINA3, SLC43A3, A2M, MEIS1, BEX1, FGG, AHSG, ABCF1, DHCR7, TMPRSS3,
NPY1R, LUM, SYNM, FABP4, ANXA5, DUSP22, FZD7, COL15A1, CHGB, CES1, ADCY9, TENT5A, BST2, APOH, PRUNE2, MAGEA6, PPP2R5C, HNMT, GNAS, TM4SF4, IDI1, MPDZ, RTN2, MAB21L2, S100A9,
APOB, AGT, SERPINF1, FADS2, NTS, FGB, THBS2, ADGRL2, FDPS, GSR, G0S2, SERPINA1, SERPINB9, GMDS, PPL, AKR1C3, S100A14, GATA3, APOC3, SYBU, RAP2A, TRIM29, SRPX, CPB2, NPEPL1,
CDC20, FXYD3, SQLE, MSMO1, RRAGD, GAS1, KRT23, KRT19, PLIN1, TIMP1, MYB, SREBF2, CEACAM5, PLIN2, CHAC1, CLEC2B, PMP22, TFF1, LTF, DNAJC12, FASN, COL6A3, SLC19A2, MAPK6, MAGEA3,
SRD5A1, FMO5, CEACAM1, HMGCS1, S100A8, MTMR11, KRT15, SLC25A15, CD302, PDLIM3, ASS1, CP, ZDHHC13, DUSP10, GRIA2, NRCAM, GREM1, SCD, HOXC6, ALB, PBX1, AOX1, LGALS1, NCAM1, CELSR2,
DLK1, MYO6, SERPINE2, ELOVL6, ABAT, C1S, ASPH, DCT, CTSH, SCG2, BHLHE41, SLPI, POU2AF1, MMP7, GSTA4, ADH1B, FDFT1, DPYSL2, DHCR24, MX2, HSD17B2, C3, IGFBP4, LDLR, CCL19,
HMGCR, RAB4A, IRS2, HNRNPA0, CFB, SERPINB5, FADS1, EGR3, LMCD1, UBR7, IRS1, PROM1, CYP4F3, CHGA, MAGEA12, SDC1, VAT1, JARID2, ELP1, TPBG, PLAT, PLCB1, JCHAIN, CLEC11A, EMP1,
KRT7, MSL1, NFATC3, PER3, PER2, ZC3H13, IL1RN, YBX3, QPRT, SSX2IP, CORO1B, HOOK2, SORBS2, FEZ1, PTGIS, GSE1, PTGS2, INSIG1, PYCARD, OLFML3, SPRY2, FZD6, CXCL12, TGFBR3, TRPS1,
TMEM164, ASPN, AZGP1, MGP, ZDHHC6, PEG10, AGR2, MFGE8, GPNMB, ABCC10, MYH11, PDZK1, SEZ6L2, LMOD1, SULT2A1, SOBP, CHP1, RASA4, NSG1, CTSG, CNN1, IGFBP1, ESR1, CYP3A4, AMDHD2,
ARMCX1, INHBA, CITED1, PLAC8, TCN1, GABRP, MAMLD1, BHLHE40, TRIB2, NES, SLC29A2, TNC, SLC5A6, PMEL, VTCN1, SCGB2A2, CADPS2, CRABP2, APOA1, GSTA1, MXRA5, ANP32E, SREBF1

Down-regulated or lower (244):
ABCC4 ABCG1 ABCG2 ADIRF ADM AIDA AKAP10 ALOX15B AMACR AMD1 AMOTL2 ANKMY2 ANXA3 AOC1 AQP1 AQP3 ARG2 ATF3 ATG101 ATP8B1 AUTS2 BAD BCL2L1 BLNK BMP2
BMP7 BPGM BPHL CA4 CAMK2N1 CAV2 CAVIN2 CCDC198 CCDC86 CCL5 CCNB2 CCNE2 CDH16 CDS1 CGA CHIC2 CIAO3 CLIC3 CLU CNOT4 CNPY3 COBL COCH COL4A2 COLEC12
COXFA4L2 CPM CSGALNACT1 CSNK2A1 CSRP2 CTSS CUX1 CWH43 CYP1A1 DAPK1 DENND5A DNAJA1 DNAJA3 DNAJB1 DNAJB9 DNTT DUSP1 DYNLT1 ECHDC3 EFEMP1 EIF1AX EIF1AY EIF2AK3 EIF5A ENO1
ERG ERGIC2 ESM1 EZR F2RL1 F3 FAIM FAM107A FECH FERMT2 FGF13 FGFR3 FIS1 FKBP14 FKBP1A FOLR1 FRMD4B FSCN1 FSD1 FURIN FXYD2 GADD45A GADD45B GAL3ST1 GLIPR1
GNLY GNPTAB GPC5 GUCY1A1 GUK1 HAVCR1 HERPUD1 HIC2 HILPDA HMOX2 HSD11B2 HSP90B1 HSPB8 IARS2 ID1 ID3 IDO1 IGF2BP3 IL15 IL32 IL7R IRF1 IRF7 ISG15 ITGA6
KL KLF6 KLHL21 KLK11 KLK2 KLK3 KLK6 KRT13 KRT6A LARP6 LDHB LITAF LYRM4 MAGT1 MARCKS MCTS1 MME MPPED2 MSMB MT1M NAGK NBL1 NDP NDRG1 NEFH
NETO2 NKX2-1 NKX3-1 NLRP2 NPR3 NRIP3 NRN1 NSFL1C NUDT4 NXT1 OPN3 P3H2 PARP12 PCNA PDE4D PDGFC PELI1 PGAM1 PGK1 PITX2 PKD2 PLOD2 PMEPA1 PMP2 PPOX
PRF1 PSMF1 PSPH PTGDS PTPRD RAB40B RACGAP1 RAG1 RALB RAPGEF2 RBM34 RETREG1 RGCC RGS1 RHCG RNF167 RSAD2 SAR1B SAT1 SEC62 SEMA3C SH3GL3 SH3TC1 SIK1 SIRT3
SLC16A4 SLC3A1 SLC4A4 SLC6A8 SMS SNRPB SNX5 SPRR3 STAB1 STC2 STEAP1 STK10 STK32B STXBP6 SYNGR3 SYNPO TAGLN2 TARP TCTA TGFBR2 TM9SF3 TMEM14B TMEM165 TMEM230 TMPRSS2
TMSB15A TNFRSF21 TNFSF4 TRIM28 TRIM5 TRIM68 TSPAN13 TSPAN5 TUFT1 TXNIP UCHL1 VAMP5 VAMP8 VPS28 WASHC4 YIPF6 ZNF160 ZNF586 ZNF721
